9hr bortezomib (part 1 of 2)
Rattus norvegicus, Enrichr library TG GATES 2020

Set type: genes differentially expressed in rat or human cells and tissues after a compound
Resource: https://toxico.nibiohn.go.jp/english/

Genes (6029):
Tatdn2, Klhdc3, Odc1, Gak, Lgalsl, Dhx30, Steap3, Dpy19l3, Acer3, Pitpnm1, Ppp1r15a, Smurf2, Farsb, Dchs1, Atp5if1, Ssbp3, C2cd2l, Gpatch2, Adamts1, Actg1, Smim26, Son, Mgst3, Slc20a1, Tslp,
Dst, Mast4, Nr0b2, LOC100912151, Slc25a16, Usf3, Atp2b2, Vegfa, Thap12, Ttf1, Uimc1, RPS3A1, Phf20, Nampt, Txndc12, Akap17a, Pklr, Dnaja2, Fam110a, Calhm2, Dync1h1, Cand1, Ermp1, Crip1, Cc2d2a,
Armc1, Jak2, P2ry1, Ei24, Resf1, Prkaca, Usp34, Csrp1, Gngt2, Lrrc28, Kmt5c, Shisa5, Col13a1, Mrpl57, Pphln1, Sec61b, Etnk1, Stip1, Gck, Zfp878, Kank3, Fam110c, Txn1, METTL7A1, Aldh1l1,
Atp8b1, Cuedc2, Mknk2, Hexb, Cggbp1, Jagn1, Foxn3, B4galt1, Tmem86a, Vps37a, Tmem42, Cnbp, Ephb4, Plscr1, Akr7a3, Kdm7a, Nip7, Pfkfb3, Ugt2b15, Tnfrsf1a, Slc7a6os, Yeats4, Sgsm2, Med9, Akr1c12,
Tpd52l2, Camk2n1, Nicn1, Snx3, Chic1, Tcirg1, Yju2b, Plekha6, Mtrr, Aqp9, Tpi1, Tmem17, Dync1li2, Trappc14, Ppargc1b, Pdlim1, Frs2, Akr1a1, Timm22, C5h1orf50, Hspa5, Aimp2, Zfp347, Ca5a, Imp3,
Zdhhc13, Lst1, Mtx1, Rfc1, Lyar, Arhgdig, Pex5, Zc2hc1a, Cxcl16, Foxp1, Gfod2, Uba5, Rsph9, Pcbp4, Macrod1, Ndufs1, Ptbp1, Ccdc107, Mafg, Fbxo30, Fitm2, Siah1, Tomm5, Gls2, Gls, Reps1, Coq6,
Wipf1, Qtrt1, Synj2, Bloc1s5, Fdx2, Mrps30, Cd69, Tbc1d1, Tax1bp3, Cebpb, Gpr107, Zc3h15, Lztfl1, Zfp598, Mrm2, FVIS1, Nqo1, Stxbp6, Usp25, Cltc, Tmbim4, Cyfip2, Tubg1, Hint2, Bdh1,
Hmbs, Wdr45, Tmem144, Bri3bp, Atosa, Hes6, Faf2, Plrg1, Kctd15, Eif1ad, Eif4e3, Ndst2, Gpr37, Pank1, Chd1l, Ccr1, Myo1d, Golph3, Il16, Xpot, Sort1, Psmd2, Ptprb, Arb2a, Scrib,
Crip2, Cdkl4, Zfp746, Trappc2, Pnkp, Glrx, Cmbl, Vps36, Adpgk, Ubfd1, Dhrs13, Smad5, Rcsd1, Bin3, Clec14a, Cdk12, Acads, Acss3, Kiaa0319l, U2surp, Arrdc1, Pcsk9, Irs3, Snx16, Lpar6,
Vav2, Rab20, Stim2, Dip2c, Cxxc5, Keap1, N4bp2l1, Ndufs8, Angpt2, Mmp15, Gatm, Pcyox1, Col4a3, Raly, Psma7, Dnlz, Shoc2, Gnl3, Ncaph2, Ptpn11, Lbp, Ehhadh, Cyp2b3, Lrpprc, Xrcc1, Cnpy2,
Vcl, Kat7, Rbx1, Atl2, Sh3bp4, Sin3a, Maf1, Msto1, Rpe, Smad2, R3hdm2, Zfp407, Scarb1, Alkbh7, Zc3h12a, Tfam, Eloc, Lsm7, Awat1, Zfp445, Zfand3, Niban1, Gas2, Rnf207, Drg2,
Mier1, Zfp455l1, Masp2, Aebp2, Cenpn, Ccdc17, Cdr2, Uroc1, Irs1, Ddah1, Psmd1, Klf9, Cdh11, Extl2, Emcn, Gpn2, Rab4a, Mrps7, Slc22a30, Homer2, Clock, Sbk1, Sptan1, Atg14, Rad1,
Nhlrc2, Mafk, Tma16, Naa12, Ruvbl1, Elapor1, Slc39a8, CCL27A, C8h11orf52, Isg15, Ablim3, Tfg, Bicd2, Dguok, Ttf2, Abi1, Traf7, Aatf, Nfkbiz, RT1-T24-4, Numb, Rab23, Abcd3, Ppih, Rnf125,
Smpd3, LOC102551473, Ppme1, Rcbtb2, Mrps18a, Rad51b, Noa1, Npc2, LOC100912991, Pth1r, Adrb2, Cnot10, Igfbp1, C1h19orf48, Eif2s2, Atp11c, Rmc1, Plek, Med21, Sox18, Ddrgk1, Vps26b, Rwdd3, Pmp22, Pccb,
Gstm4, Shc1, Uba7, Snx17, Ankmy2, Ribc1, Psmd7, Slc17a5, Kdm2a, Khk, Mfap3, Apol9a, Gucy1b1, Slc8a1, BCL2A1A, Tpm4, Pik3r4, Uchl1, Macrod2, Hsd3b7, Trak2, Abcb11, Guk1, Bet1, Fmo4,
Slc46a1, Ifgga2l1, Fyttd1, Usp33, Nectin3, Akr1d1, Nde1, H2al2l, Insig1, Sult2a6, Hirip3, Gsta3, Slc35a4, Rnf128, Trip10, Pcyt2, Lmo4, Vwa8, Tnfaip3, Rnf217, Eea1, Nol6, Apobec1, Ola1, Bco1,
Dhrs7, Isy1, Rnf141, Aup1, Slc16a10, Mapk8, Ppp1r12a, Xpnpep1, Anks4b, Arid5a, Copg1, Ufsp2, Arl14ep, Slc25a20, Tsc22d3, Msl3, Ppp2r5e, Tmem106b, Arhgap21, Dnajb9, Taf4b, Laptm4b, Pck1, Pex11g, Tfb2m,
Kdr, Nr1d2, Ampd2, Smad4, Hmox1, Dnase1l1, Cdca4, Klhl26, Calr, Smc5, Dhrs1, Hacd1, Agfg2, Ppp2r2a, Glis2, Prkaa1, Acad8, Pnpt1, Eri2, Ugp2, Phtf2, Krt18, Lin37, Ifitm3, Ubxn1,
Pafah1b1, Naa60, Osgepl1, Bhmt2, Atp6v1d, Agmo, Fermt3, Fam120b, Elmo3, Pcf11, Ptpn23, Ca8, Sh3bp1, Chmp1b, Fam193b, Pycr3, Eps15l1, Hhex, Acadm, Ndst1, Pacrgl, Ireb2, Zmat1, Mmp8, Meox2,
Pdhx, Eif2s3, Gpr141, Meaf6, Sorbs1, Bmp2k, Avpr1a, Atg12, Cyp1a2, Ccar1, Rexo2, Rhobtb1, Fam117b, Arl4d, Zfp780b, Mettl2a, Lama5, LOC102554883, PGAME1, Trappc8, Lsm10, Repin1, Tmx4, Nat10, Zfp467,
Cptp, Gstp3, Spryd3, Arhgef10l, Pex19, Col6a3, Pdcd10, Tm7sf3, Ugt2b, D2hgdh, SCPRO2, Dpp4, Fzd1, Cavin3, Dhx35, Asgr2, Cnpy3, Dio3, Cfhr1, Itgb1, Aifm2, Card19, Tp53rkb, Scrn3, Avl9,
Gprasp3, Snapc4, Zmym1, Slc26a1, Cbfa2t2, Tspan12, Flywch2, Xxylt1, Tmem222, Agmat, Auh, Iqcb1, Vmp1, Eef1b2, Taf1, Adprs, Ifit3, Rbbp7, Camsap2, Ulk2, Aimp1, H1f10, Cep250, Sharpin, Anxa5, Ift172,
Llph, Map3k3, LOC102556004, Fmo3, Smoc1, Ess2, Pdgfa, Vezt, Trip4, Atp7b, Hmgcr, Slc25a17, Exog, Alg12, Ubp1, Veph1, Gar1, Gulp1, Nsfl1c, Parp12, Agl, Kif16b, Gpbp1, Atad2, Mpdz,
Rtca, Ipo4, Eaf1, Kpnb1, Plekho1, Hmgcl, Itgal, Tmem64, Wdr41, Amt, Hnrnpr, Katna1, Pik3cb, Wdr44, Inip, Gstz1, Znrd2, Ing2, Zfp420, Gabarapl1, Nrip1, Nsa2, Nup205, Golph3l, Pla2g12a,
Ikbkb, Pex10, C15h14orf93, Bace2, Fam89a, Ppp2cb, Dnajc7, Fxr2, Snx12, Acp5, Exoc3l1, Camsap1, Magix, Bbs2, Dennd4c, Cdc42se1, Znrf3, Ramp2, Acsl3, Inhbc, Arglu1, Sectm1b, Maob, Thbd, Fcer1g,
Eci3, Atox1, Fndc3a, Phf20l1, Sult1c2a, Mphosph6, MOBQ2, Prdx3, Ankrd28, Afg1l, Bag2, Tcea1l1, Plxnd1, Asf1a, Cask, Lhfpl1, Nufip1, Mylk, Skic8, Slc38a6, Prkag1, Ccl5, Uchl3, Frmd8, Dcun1d5,
Thop1, Otud4, Cep97, Exosc10, Fat4, Foxm1, Birc7, Kctd20, Relch, Amy1, Aktip, Tgm2, Rasa4, Lin7a, Mtrex, Rhoc, Bgn, RAB11B-PS1, Csf1r, Smarca5, Stard5, Uba6, Timmdc1, Enpp2, Eif3l,
Golt1a, Ldlrad3, Rpusd3, Pard3, Swt1, Rabggtb, Npat, Pcbd1, Pes1, Atxn7l1, Tent4a, Snx15, Dync2h1, Micall2, Cul5, Slc44a2, Apoa2, Stat1, Ndufs7, P4ha1, Lrp3, Stub1, Rgs3, Hbs1l, Pank3,
Dnaja4, Tdrd3, Rai14, Pnkd, Etf1, Vps52, Lhpp, Timm8a1, Supt20h, Mrm3, Cap1, Man1a1, Slc33a1, Hey1, Med31, Orm1, Omd, Wdr70, Dglucy, Klrg1, Mex3c, Ehd2, Mrpl14, Bspry, Ccdc66, Mef2a,
Nup85, Proc, Mlf2, Sec24d, Cfap126, Tm9sf1, Emc6, Col5a1, Tmem106c, Pdia5, Wdr46, Smarca2, Adnp2, Rpa3, Ccl3, Adora1, Cry2, Creg1, As3mt, Abhd14b, Slc25a3, Cstf3, Jarid2, Atg16l1, Hsdl1,
Sav1, Pop5, Amacr, Trim2, Serinc5, Ctdp1, Hacd2, Il1b, Eeig2, Fam241b, Fbxw11, Eif4h, Lrrc40, Taf1c, Urad, Krcc1, Zfp771, Tsnax, Sap30bp, Tmem164, Fkrp, Zfp202, Agtrap, Arf1, Sh2b1,
Creb3l3, Sfpq, Tpst2, Otud1, Foxn2, Rtn4rl1, Habp4, Cyp2d4, Pigz, Ppp1r14a, Lrp1, Cep290, Ufl1, Epm2aip1, Polr3a, ZMIZ1OS1, Ankfy1, Fam91a1, Serpinb9, Rtn4, Cog2, Unc5cl, Ccl9, Fcsk, Fhip1b,
Sec14l2, Arhgap1, C1h11orf58, Bcl11b, Aadac, Chac2, Dock8, Ptrh2, Rap1gap2, Ccdc80, CGCT, Cct2, Abca5, Lipt2, Mybl1, Csnk1a1, Eef2k, H3c1, Cxcl2, Mcfd2, Nae1, Serpina3n, Map2k6, Dock9, Nelfb,
Rps11, Bpnt1, Fbp1, Tp53inp1, Epg5, Cxcl10, Asl, Msn, Dpt, Aff1, Virma, Blcap, Apoc3, Kif20a, E2f6, Ripk2, Slc17a3, Cep41, Tcerg1, Cops3, Tmem69, Ccl26, LOC102548586, Fnbp4, Tnfrsf21,
Chpf2, Flywch1, Zranb2, Rap1a, Cyp2d3, Iqgap1, Anapc16, Pfdn2, Prim2, Heatr3, Qars1, Utp4, Stk24, Clpb, Bace1, Caskin2, Prkd3, Ganc, Abi3, Hspa14, Jade1, Galk1, Lrch3, Wdr33, Hdgf,
Kif3c, Eva1a, Rabl2, Sil1, Eif2s3y, Cep170b, Pggt1b, Tmem201, Pip5k1a, Nudt12, Ist1, Usp39, Rnf10, Mphosph8, Inhbe, Bckdha, Senp6, Aspdh, Thoc1, Mertk, Kynu, Klkb1, Capn5, Hnrnpa3, Zup1,
Usp14, Ubr4, Arv1, Ctps1, Cln8, Fetub, Mettl6, Chd1, Nfia, Ppfibp2, Smim1, LOC100361067, Fbxw7, Dpysl2, Dym, Meis2, Washc1, Yipf1, C4bpb, Rnf13, Mdh2, Hccs, Sh3bgrl, Dnajb2, Mtrf1,
Lifr, Ifngr2, Mvd, Acadvl, Yy1, Hsf2, Aco1, Mmp12, Bysl, Mageh1, Rbm6, Fzr1, Tcp11l2, Psma5, Picalm, Rpl23, Tomm22, Sesn1, Ddx51, Tsn, Adcy6, Mri1, Ptgr2, Naa20, Sub1,
Nudt16l1, Trim24, Fgr, Hpn, Plk4, Rcc1l, Ktn1, Tst, Ap1g1, Als2cl, Mgll, Nbas, Eif3i, Cxcl12, Tcf7l2, Sesn2, Cpb2, Angptl6, Myo9b, Slc27a5, Cyp39a1, Acsl1, Pdpk1, Smdt1, Tmtc3,
Zyx, Casp1, Igfals, Otud6b, LOC102555400, Myzap, Snd1, Eif2b3, Cacna1f, Gphra, Zzef1, St3gal4, Cyb5r4, Usp7, Srsf6, Rif1, Sdha, Slc4a4, Ehd1, Ergic3, Alyref, Socs5, Rpl4, Fbxl20, Dmac2l,
Ahcyl2, Haus4, Ppp2r2d, Ctu2, Naca, Emc9, Mia3, Asns, Sart1, Ptges3, Snx18, Ccnyl1, Ypel3, Psma6, Glyat, Smarce1, Ugt2b34, Ddx31, Tpst1, Spire2, Lnpk, Ankrd49, Saal1, Pde2a, Cited2,
Tjap1, Ccng2, Mrps33, Dot1l, Glce, Fbxo45, Siglecf, Eif3f, Albfm1, Stx2, Fdft1, Acsm2, Ap3m1, Prkdc, Dera, Tcp11l1, Ddias, Ppp2r2b, Acad9, Tafa2, Pgs1, Btbd2, Myo18a, Rtn4rl2, Map4k2,
Snx19, Cep76, Rad18, Tbc1d17, Angptl3, Bud13, Stx16, Dnajb5, Lilra5, Shmt1, Abcc3, Acsf2, Erg, Ddx54, Pald1, Ak4, Slc16a7, Nars1, LOC100909928, Atp5me, Csgalnact2, Ogt, MFAP1B, Mau2, Suco,
Timeless, Cyth1, Tfe3, Wdr73, Vps39, Zfp180, Frmpd4, Clcn6, Nsmce3, Adora2b, Bkgd, Ppm1g, Uqcr10, Thoc6, Neil1, Fbxo46, Grin2c, Dohh, Usp36, Nr2f2, Grem1, Acvr2a, Togaram1, Rnaseh2a, Mpst,
Sack1h, Psen1, Nvl, Uqcc5, Aldh9a1, Prtg, Lcat, Ranbp17, Bop1, Oxr1, Hgs, Fhl1, Fzd3, Itga5, Cnih4, Amigo2, Lgr4, Sumo2, Zrsr2-ps1, Focad, Pon2, Utp25, Cd22, Arl15, Ngdn,
Rbbp5, Rab22a, Csnk2a1, Ppdpf, Fcgr1a, Glcci1, Itgb1bp1, Hspb1, Paip2b, Tax1bp1, SUPT6, Thap4, LOC100912602, Preb, Eif4g2, ST7-OT3, Phf6, Ppp4c, Cyrib, Slc39a3, Cdk14, Anxa6, Ift140, Fgfr2, Tjp3,
Clcn3, Lrrfip2, Acacb, Cxcl9, Tmed5, Cars1, Vnn1, Epb41l2, LOC100909912, Slc13a3, Fkbp9, Sult2b1, Zfp758, Ccdc167, Tmem43, Btbd1, Ttc1, Gdf15, Dyrk2, Igsf10, Dnmbp, Hlcs, Prps1, Cxcl1, Matr3,
Rbbp8, Pcbp2, Islr, Tgif1, Neurl2, Dstl1, Mrps31, Abracl, Mrpl38, Fbln5, Dao, Aoc1, Stk16, Mbnl1, Rac1, Alg13, Trabd, Mapkapk5, Tsc22d1, Gpank1, Clasp1, Flna, Plpp1, Plod1, Aldh7a1, Sbno2,
Cldnd1, Zfp410, Zc3h14, Edem2, C13h1orf115, Fxyd1, LOC100911534, Pdhb, Pdrg1, Tmem39a, Vwf, Tmem33, Fgl1, Wfdc1, Arhgef19, Fgfr1op2, Acy3, Impdh2, Tmem238, Kdm1b, Gstp1, Igsf5, Erlin1, Birc2, Gnl2,
Mff, Ankrd40, Pde3b, Tmx1, Arsa, Brd7, Apbb3, Pspc1, Aldh4a1, Shank2, Mast2, Csnk1g3, Hspd1, Ddx6, Ythdf2, Eif2b5, Ap3d1, Eng, Slc39a13, Tle4, Htatip2, Elp6, Dcaf6, Pus3, Lcmt2,
Wbp1l, Ppa2, Setd7, Utp20, Scfd2, Msmo1, Il36b, Plxnc1, Zscan21, Stard3nl, Anapc7, Sigmar1, Apoc2, Cklf, Cdc42bpa, Calcrl, Herc2, C8g, Xrn2, Traf3ip2, Txnrd3, Map1b, Pwp2, Eif2a, Eogt,
Pcgf5, Eif4ebp2, Slc9a9, Vti1a, Ggcx, Mmp2, Cyp4f1, Nrros, Hgh1, Ddx28, Ncln, Usp20, FAM177A, Rdm1, Herc6, Myd88, Gtf2h5, Wnk1, Gosr1, Frrs1, Basp1, Spata13, Il1rl1, Nudt4, Snrpa,
Ptcd3, Mrps24, Ciz1, Amotl2, Chd7, Cnot2, Tmem126b, Creld2, Col4a5, Myl12a, Fam174c, Cog3, Folr2, Myo7a, Cobll1, Yes1, Osbpl7, Ccdc137, Bpgm, Rfx3, Sirt3, Usp24, Jmjd6, Pcsk6, Cyp7a1,
Osgin1, Atxn7l3b, Erh, Nherf2, Lipc, Lclat1, Erlec1, Mthfr, Mvp, Cntln, Zc3h8, Nfya, Ubqln2, Ece1, Nfu1, Lsm3, Ttc27, Terf2, Sfi1, Pbx2, Traf2, Wdr55, Cab39l, Etfdh, Psmd3,
Ift27, Ppp3r1, Cryz, Ptprk, NUDT10, Slc29a1, Rnf170, C8h15orf61, Taf5, Gnmt, Eef1akmt2, Aamdc, Galnt11, Taok1, Aldoa, Slc2a5, R3hdm1, Tacc2, Anxa7, LOC100910545, Wdr43, Idh2, Ncoa5, Peds1, Cnpl,
Ufm1, Bag3, Onecut2, Slc38a2, Blvra, Negr1, Podxl2, Cipc, Brat1, Bscl2, Atp6v1h, C5h1orf210, Mef2c, Nol8, Rchy1, Cnot9, Hcfc1r1, Igfbp2, Fbxo27, Adcy4, Ca3, Pnpo, Rgl1, Commd2, TPRGL,
Mmp23, Fam114a1, Ppp2ca, Adrm1, Mcub, Mink1, Ctps2, Zfp664, Smim8, Gtf2f2, Tmem123, Nrg1, Cbx8, Rbm39, Cdk2ap2, Rnaseh2c, Ppp1r10, Ppp2r3c, Epn1, LOC102550606, Suclg1, Heatr1, Hivep2, Aurka, Rhpn2,
Polr2c, Pwwp3b, Ptpn21, Zc3hc1, Afg3l2, Cpb1, Dio1, Arfgef1, Cttnbp2nl, Dact1, Sphk2, Mlh1, Pdp2, Ndufa3, C8a, Isg20, Ccdc59, Hspa4l, Mcoln1, Pdxkl1, Dhtkd1, Phlda1, Slc16a6, Ddx39a, Prdx6-ps2,
Pa2g4, Mkrn1, Rbm38, Btc, Vps18, Eipr1, Cct3, Itsn2, Cks1b, Slx4, Psmd4, Rab33b, Cstf1, Zfp148, Dync1li1, Man2a1, Cntfr, Zfp385a, Zwilch, Naxd, Atf3, Bcl7c, Dnajc18, Bambi, Atxn7,
Zdhhc9, Coq5, Larp1, Bzw1, Fech, Nudt18, Slc3a2, Zcchc8, Mad2l2, Gga3, Aptx, Clec4a1, Ak6, Chchd7, Acbd6, Itm2b, Dolk, Zfp267, Ankib1, Aga, Bcl2l1, Igfbp4, Sco1, Sar1a, Gna14,
Polr2d, Klhl6, Rfc5, Rabgap1, 4930503L19RIK, Oser1, Zfp608, PSME2B, Efl1, Robo2, Zeb2, Samd8, Cep164, Hadha, Akr1c1, ZFP750, Rbbp9, Klhl13, Rnf114, Trub1, Per3, Kif26b, Itgax, Stt3a, Galm,
Cxcl3, Kpna4, Pgrmc2, TCPM1, Acat1, Rpain, Arnt, Gstk1, Riok3, Cd248, Fkbp2, Vars2, Tti2, Arfrp1, Rcn2, Zmynd8, Usp1, Nudt21, Slc22a7, Fabp4, Azin2, Cpsf2, Mcts2, Zfp513, Ppp4r3a,
Cep19, Dhx36, Tef, Cdca5l1, Timm13, Slc25a13, Nup58, Acsm5, Rnps1, Slc61a1, Tubgcp3, Ccser2, Hfe, LOC102556093, Ttll10, Eci2, Phldb2, Mrc1, Abl2, Tmod3, Ift74, Cpsf3, Stk10, Mrpl4, Dnajc9,
Ciao1, Ncoa4, Chdh, Mbnl2, Syne2, Rpl19, Srp14, Tapbp, Scrn2, Tbc1d2b, Tmem63b, Coq8b, Cdkn1a, R3hcc1l, Dnajb4, Uchl5, Zfyve21, Mtmr12, Sod3, Maged1, Bms1, LOC102552343, Sgk1, Cep104, Nadk,
LOC120093628, Glud1, Ctnna1, Ppox, Mrpl58, St6galnac3, Xylb, Gatb, Gtf2f1, Spata7, Lynx1, Rrp1b, Mbl1, Vps53, Fmnl2, Slfn5, Tmem184b, Cd276, Gemin2, Ccdc28b, Acadl, Vac14, Tk2, Idi1, Vkorc1,
Enoph1, Il11ra1, Gcnt1, Dennd1b, Ddost, Actr2-ps1, Trim41, Msantd3, Usp2, Trmt10c, Ncald, Rgp1, Nox4, Crebrf, Homer3, Klhl25, Psmd9, Cpeb1, St3gal2, Uhrf2, Psmd6, Poldip3, Pter, Tmem14c, Tenm2,
Kank1, Thbs2, Trim27, Usp19, Slc25a24, Fxr1, Kdelr1, Rab17, H2AW, Nfkbib, Asb5, Ubr3, Arl6ip1, Prcd, Abhd12, SMS-PS, Fam98b-ps1, Tbcel, HMGB1-PS7, Ctla2a, Eif3c, Riox1, Med6, Atrnl1, Golim4,
LOC102546572, Hykk, Lmo7, Sae1, Crem, Adra2b, Rab35, Gart, Oplah, Tubb2a, Phax, Zfp622, Klf15, Sugt1, Gjb1, Mecr, Ptgfrn, Zfp280c, Inpp5e, Vegfb, Tp53rka, Ercc8, Mars1, Utp23, Rmp24,
Lzts3, Acss1, Tek, Eif2b1, Gstt1, Slc30a6, Pdk2, Sult1e1, Scand1, Fbxl4, Ube2g2, Slc4a7, Atp6v0e2, Tmem218, Ccdc43, Tns2, Dapk3, Tril, Smchd1, Ccdc174, Parp6, Etv1, Cep70, Wdr82, Atg4b,
Epcam, Tubb3, Ttc9c, Fam32a, Vma22, Cpq, Sugp2, Cct6a, Gfpt2, Slc38a10, Sema3c, Dnajc15, Lpgat1, LOC100911033, Cyp2j4, Plg, Ydjc, Abca8a, Mamdc2, Ripk1, Piga, Cyld, Fkbp8, Ubxn4, Zbtb6,
Tap2, Ca2, Agxt2, Prpf3, Gimap5, Tomm20, Ackr3, Polg, Ptpn4, Iscu, Letmd1, Clu, Pcnx4, Acly, Lpxn, Golm1, Diablo, Cltb, Gng5, Zbtb35, Sdsl, Mettl15, Fam43a, Clstn1, Taf13,
Jun, Gucy1a1, St8sia3, Surf6, Trappc10, Ackr4, Cflar, Lsm11, Vps41, Mysm1, Sarnp, Tox4, Inpp1, Hemk1, Drc3, Zxdb, Sde2, Mitd1, Lypla1, Cyp2t1, Ddx1, Alg10, Herc4, Fastkd5, Grwd1,
Twf1, Ralbp1, Rragc, Naa40, Slc25a10, Smpdl3b, Nsmce1, Slc2a2, Itga7, Nudt16, Tmem250, Chodl, Nfe2l1, Usp3, Mfap5, Ccnl2, Mrpl35, Pef1, Snap29, Nsun5, Calm3, Rpl7l1, Cdk13, Tet2, Prune1,
Sike1, Akr1e2, Slc16a1, Per2, Decr1, Smg8, Ggct, Rab5if, Slc7a5, Zfp704, Relb, Tead1, Nme6, Emc8, Hsd17b11, Cdyl, Tmem185b, Zdhhc7, Hibadh, Snx7, Rhebl1, Elovl6, Mtx2, Rgs12, Ipo8,
Wdr45b, Kcnh1, Taf2, Ivns1abp, Decr2, Ss18, Gstt3, Ctdsp1, Tbpl1, Ostm1, Eif3m, Azgp1, Gss, Tubb4b, Marcks, Vsig10, Aftph, Plpp3, LOC100911627, Xrn1, Sdf2l1, Abhd1, Cadm1, Mrpl47, Ubqln4,
Lrat, Cars2, Tex264, Pgap2, Sh3glb1, Ing3, Anapc2, Fubp1, Cinp, Polr1b, Rpa2, Ca11, Nus1, C1S1, Slc27a2, C13h1orf21, Eif2b2, Aqp1, Ppp2r5a, Inmt, Baz1a, Tnpo2, Depdc7, Slc25a11, Pctp, Procr,
Cln6, Epas1, Tm7sf2, Rnf146, Lyplal1, Lamc1, Prkra, Map3k6, Pgap6, Col1a2, Lmbrd1, Nod1, Gaa, Mfsd11, Zfp335, Anxa2, Bet1l, Ciao2b, Chka, Tle5, Ddx3x, Elovl5, Exoc5, Myorg, Hibch,
Senp3, Cops2, Man1a2, Ddx19b, Cyp2d2, Ift46, Fmo2, Slc25a29, Agfg1, Mideas, Tsen2, Lage3, Faap20, Eif1a, Fyb1, Cyp4b1, Hsph1, Serpina6, Oma1, Txn2, Pcm1, Rptor, Hbegf, Klf12, Mesd,
Kdm5a, Ttc23, Acot9, Sec63, Ddx56, Fbxo32, LOC100910286, Hmgcs1, Il6, Ftsj3, Slco2b1, Xrcc6, C1qb, Lepr, Mro, Rida, Ndfip2, Zcrb1, Srpk3, Siral2, LOC102554796, Klf3, Ankrd46, Tmed1, Plxna1,
Trmt1l, Rfxank, Pisd, Fchsd2, Rnd2, Rassf1, Tnfsf12, GM1153, Vps33a, Stag2, Ppcs, Chordc1, Pdia4, Npffr2, Grpel2, Mmp19, Bmyc, Nfe2, Ankh, Rbck1, Smarca4, Mapk1ip1l, Arhgdia, Aldh1l2, Elac2,
Cyp2c6, Pcbp3, Rtf1, Cdkn1b, Zfpm2, Ackr5, Nmral1, Arl4a, Abcd1, Tppp, Ang, Abhd14a, Enpp1, Mrpl45, Fsd1l, Pbdc1, Bbs7, Commd7, Rfc2, Dph3, Sh3glb2, Coa5, Bcs1l, Slc38a4, Eif2b4,
Gfus, Ndufs3, Rassf7, Prmt2ip, Sestd1, Pmepa1, Ccl22, Cd63, Hsdl2, Tmcc3, Gadd45b, Timm29, Kif22, Pwwp2a, Prrc2a, Prpf40a, Pkib, Dnajc5, Fzd4, Tie1, Tradd, Bloc1s4, Plekhh1, Retreg3, Jpt2,
Rap2c, Nudt15, Mga, SUPT16, Mad2l1bp, Fev, Exosc9, Cobl, Mzt1, Ormdl3, Kansl3, Tmco6, Arhgap26, Rab38, WDR20RT, Wdr74, Nabp1, Nsdhl, Prcc, Smndc1, Acad11, Sap30l, Id3, Baat, Rbm26,
Fam168b, Rae1, Perp, Ndufaf4, Tbce, Rpl12, Mettl23, Uri1, Gsr, Jcad, Sdr42e1, Zfp451, Bcar1, Dnajc17, Tmem219, Axin2, Dek, Lyrm1, Ptgis, Prdm2, Vav3, Cdc34, Smpd4, Dnajc12, Pfkl,
Pbx3, Immp2l, Lrrc71, Eif4ebp3, Rnase4, Thumpd3, Tut1, AKR7A5, Brms1l, Mnat1, Eva1b, Lhx2, Bcl2l12, Abcc8, Mcm7, Zfp354a, Snapc2, Bmp4, Sec61a1, Zfp386, Rtl6, Abce1, Arpc3, Smyd2, LOC501038,
Odf2, Ogg1, Ptprz1, Hadhb, Cdk19, Klhl21, Tm4sf4, Ywhaq-ps1, Tgfbr2, Riok2, Sh3d19, Sardh, Crebbp, Gpatch11, B4galt5, Txndc16, Rad23a, Abcc9, Inhbb, Ggps1, Emp1, Plcb4, Ndufa2, Slc28a2, Prdm15,
Ppp4r1, Map4k4, Ginm1, Rnase12, Hnf1b, Zfhx4, Exph5, Ube2e3, Slco1a4, Tsen54, Foxo1, Abcb10, Lonp2, Ajuba, Dgcr8, Msh2, Rarres2, Slc48a1, Mppe1, Nr1h2, Nup160, Lta4h, Ywhaz, Enpp3, Exosc2,
Dph6, Lsm2, Pop7, Fastkd2, Nadk2, Rbm34, Srbd1, Msra, Eml4, Ivd, Chchd5, Lias, Rogdi, Sod2, Cdkn2c, Fcgrt, Rnpep, LOC134484068, Rhbdd1, Cdc16, Akap1, Dpys, Fgfr3, Pold2, Ints12,
Rab2a, Ptpn2, Cgnl1, Vmac, C2cd5, Slc15a1, Tmt1b, Pm20d2, Lgals9, Ywhab, Aldh18a1, Rbm19, Wdr91, Snrpf, Siva1, Naif1, Atp13a2, Slc22a8, Golga4, Nrp1, Mrto4, Steap2, Tmem178a, E2f5, Cnrip1,
Slco3a1, Ube2q2, Dync1i2, Copz1, Psmd14, Rcor1, Tspyl4, Plaat5, Trmt6, Dhdds, Pdcd6ip, Cmya5, Znrf2, Aadat, Zfp282, Sanbr, Mkln1, Cops5, Ndufa9, Prelid2, Shmt2, Dclre1a, Cyp51, Xpo4, Hacl1,
Zfp292, Cald1, Hnf4a, Heca, Zcchc10, Actr5, Aida, Lrig1, LOC102553824, Pdap1, Gmfg, Washc3, Gpx3, Rab6a, Phlda3, Zdhhc4, Cyp2j3, Wsb1, LOC100909675, Ptms, Plce1, Tnrc6b, Rngtt, Herc3, Sult1c3,
Skil, Polr3e, Dcxr, Plekhf1, Hebp1, Lima1, Hdhd3, Mettl16, Lrig3, Scarb2, Cdyl2, Kalrn, Cwf19l2, Hint3, Sdhd, Rbm43, Mcrs1, Stat3, Asxl1, Ccdc28a, Zmym6, Spring1, Mavs, DYNLT1A, Actr1a,
Apmap, Rbis, Btg3, Gpx2, Wipi2, Plau, Zc3h6, Gstcd, Csnk1d, Bckdk, Slc10a1, Pigc, Dennd5a, Gemin7, Hao2, Cast, Yrdc, Chmp2a, Bud23, Ddx10, Cul3, Gfra1, Pom121, Gcnt3, Tbl3,
Scamp1, Slc45a3, Btbd10, Anxa4, Aldob, Ralgapb, Abca2, Utp6, Rt1-ec2, Plcb1, N4bp2, Psmb2, Trappc5, Uspl1, Acot13, Dusp7, Mif4gd, Tshz1, Qpctl, Etl4, Pnpla3, Mark2, Igf2bp3, Map3k8, Rab11fip4,
Mtmr9, Mterf4, Nup54, Afp, Pcbd2, Dcun1d2, Naprt, Slc37a4, Mtpap, Tp53i13, Celf1, Slc38a9, Ccdc92, Cst7, Ano9, Dgcr6, Srsf9, Prkrip1, Rabac1, Klf2, Tlcd3a, Hnrnpd, Cndp1, Exosc1, Cmpk2,
Wfdc3, Ddx18, Trappc4, Rplp2, Actr6, Lyrm9, Abhd17a, Ppp1cb, Zfp219, Tpr, Ttll7, Yipf2, Ppp2r3a, Hectd2, Zfp266, Etfbkmt, C18h5orf63, Dnajc13, Cideb, Hsp90ab1, Srpk2, Eif4e2, Adsl, Enc1, Tspan33,
Col18a1, Fgf21, Fmo5, Stx18, Plpp2, Me1, Slc22a17, Armc6, Adgrv1, Chn2, Ndc1, Armcx4, Sh3bp5l, Nr4a3, Zfp503, Cyb561d1, Gabarap, Ubd, Ldlr, Gucy1b2, Gclm, Psmg1, Chtf8, Alpl, Amfr,
Upb1, Nfyb, Cbfb, Ppp1r3d, Tmem223, Ttyh3, PRSS43, Prkcb, Sec22b, Reps2, Rnf215, Gulo, Ebna1bp2, Mif, Krr1, Whamm, Hddc3, Mier3, Atp1b3, Rnf144b, S100pbp, Dpagt1, Amot, Kdm1a, Il13ra2, Ptprd,
Rab11fip1, Sds, Scmh1, Cdc42ep3, Rgl2, Dcps, Irf9, Hyou1, Hnrnpu, Heatr6, Dram2, Hps4, Znhit2, Prcp, Crtc2, Azin1, Arl8a, Psd3, Etfb, Hexim1, Ascc2, Ifnar2, Acsm1, Trim14, Ms4a6a,
Ube2g1, Fads1, Crybg3, Dlg3, Serpina4, Med13l, Tmem115, Khdrbs1, Glrx2, Gipc1, Actr10, Smim14, Mlxipl, Elavl1, Acp3, Gmnn, Prr3, Icoslg, Ubap1, Net1, Cgn, Il33, Fam89b, Cyp3a18, Ccdc91,
Nipsnap2, Tmem37, Zfp395, Ociad2, Rbm33, Gmcl1, Prrc2c, Foxa3, Cyb561a3, Dspp, Bltp3a, Kxd1, Efcab7, Slc41a2, Etv6, Top1, Lin54, Ube2c, Tjp2, Ecpas, Clec2d2l2, Ncoa6, Ugt2a1, Olr1, Adk,
Ddhd1, CBM2, Bex3, Ormdl2, Urb1, Tgm1, Lims1, Cnnm4, Naa25, Cstf2, Rab21, Slc60a2a, Pygl, Zcchc24, Atg101, Stard13, Fbxw5, Ttpa, Mfsd1, Naxe, Tob1, Nudt9, Cct8, Cbr4, Xpo7,
Qprt, Tcf12, Ube3al1, Afm, Cyb5a, Ube2m, Mafb, Ccdc47, Slc43a1, Adck2, C1qtnf5, Elovl2, Sparc, Pmvk, Prpf38b, Atf1, Ptgr3, Hrk, Iars1, She, Hsd17b4, Nr5a2, Nol11, Zfr, Trpt1,
Phf7, Cd44, Rapgef2, Ccnc, Lgals3, Fadd, Alkbh2, Daxx, S1pr1, Pfn1, Zfp655, Ifi27l2a, Setd2, Tdo2, Zfta, Colgalt1, Hecw2, Dnttip1, Grem2, Abat, Ybx3, Aven, Arhgap24, Spire1, Thrb,
Proser1, Psme3ip1, Tmem176b, Tmem9, Cav2, Bub3, Map7d1, Nudcd1, Dars1, Tzmp1, Thap7, Msantd4, Gas2l1, Pycard, Bcas3, Cd81, Slc39a10, Colec12, Cbx1, Slc30a7, C8h11orf65, Rpl24, Zfand4, Psmb3, Rps6kb1,
Vps26a, Snapc5, Med7, Cyp26b1, Naa35, Pdha1, Erap1, Mpc1, Ppp1r11, Atf6, Atp8b2, Tiparp, Cables2, Ankrd11, Nudt14, S1pr2, Six5, Aen, LOC102553760, G0s2, Apbb2, MEMO1P1, Zfas1, Ypel5, Srsf1,
Foxk2, B3gnt2, Kcnj8, Acyp2, Cyp4f4, Epn2, Ppp2r1b, Eef2, Angel2, Anapc1, Tyro3, Fpgt, Gtf2i, Ubxn2a, Emid1, Hexa, Rab5a, Mkrn2, Cep57, Vta1, Abcg5, Brk1, Ctf1, Rps3, Adar,
Tmem198b, Stbd1, Sln, Ankrd24, Ccar2, Fggy, Irf3, Kif20b, Mybbp1a, LOC102555377, Gramd4, Mmd, Ercc1, Pafah1b3, Acaca, Nucleolin, Taok3, Lrp11, Pprc1, Khdc4, Psmb5, Bmp5, Trio, Ep400, Cacna1d,
ALDR5, Tfb1m, Fcna, Clns1a, Trappc11, B4galnt1, Edem1, Tfpi2, Tmem88, Pelp1, Mrps21, Ighmbp2, Gle1, Gimap4, Pnck, Trim37, Ahcyl1, Tfr2, Arhgap17, S100a9, Adamts4, Gnb4, Pcgf6, Mterf3, Skp1,
Ccl4, Wdr13, Phf8, Fiz1, Sec16b, Gamt, Ubr5, Klf13, Mab21l3, Micu1, Ccno, Cabp1, Bbs12, Cyp3a23-3a1, Pts, Pdcd6, Eef1akmt1, Itgb3bp, Lmnb1, Alkbh1, Ccdc117, Rapgef1, Srsf4, Rbm27, Sat2,
Tars3, Fkbp5, Llgl2, Clec10a, Dlg1, Gask1b, Nfkb2, Cisd1, Rbks, Rnd1, Ntng1, Gsdmd, Vcf1, Rab40c, Cct4, Hmgxb3, Cpz, Prkaa2, Phyhd1, Neurl3, Zfp143, Ppp6r1, Ensa, Fam151b, Rpl6,
Zbtb20, Pomk, Frat2, Slco1b2, Stk4, Cbx5, Bcam, Rbm42, Pals2, Nherf1, Dusp19, Sulf2, Nol7, Tk1, Riok1, C19h1orf198, Gucd1, DENN2B, Itga6, Slc31a1, Tet3, Gtpbp4, Nap1l4, LOC100912093, Akap8,
Gpr137, Ahsa1, Fads2, Wwc1, Ggta1, LOC102546432, Nit1, Yipf3, Stab2, Il7, Map3k12, Zfp287, Abcf2, Clec4a2, Mrps22, Tp53i11, Rnh1, Mylip, Rnf144a, Mxd4, Orc3, Adap2, Fgl2, Bcl6b, Cacul1,
Cdk20, E2f4, Vcf2, Prlr, Eif3b, Shpk, Ccnd3, Prr12, Prxl2a, Erp29, Tmem176a, Gpt, Mad1l1, Aqp8, Cldn3, Lgals8, Atmin, Mims2, Cdc42ep1, Cyp2e1, Shc4, Ccdc6, Cd302, Prkar1b, Trib3,
Cimap1b, Smad6, Acbd5, Capn15, Gprc5c, Hagh, Cxhxorf38, Rgs2, Ptprf, Jrk, Ccnk, Dusp9, RYK-PS1, Stap2, Tbx3, Mettl22, Igtp, Gria3, Psmg2, Isoc2a, LOC102547242, RGD1308143, Nop2, Rcbtb1, Sgce,
Vma12, Hif1a, Kiaa1191, Usp32, Txnl1, Polr1c, Smagp, Ccnt2, Eed, Kiaa1671, Plekha5, Poc5, Rfxap, Atp2b1, Bsg, Pcgf1, Kat5, Zfp496, Lman1, Odf2l, Farsa, Btbd9, Tnfrsf12a, Gtpbp10, Zan,
Prmt5, Tmem179, Fndc4, Pink1, Lrp5, Shtn1, Arf4, Ndufv3, Tgoln2, Mfsd2a, Med1, Sec24c, Lyrm2, Poc1b, LOC100911038, Upf3a, Tmed4, Dlgap1, Rdx, Dph7, Josd1, RGD1564480, Mecom, Zmym5, Gosr2,
Mcf2l, Gucy2c, Dgkh, Renbp, Aloxe3, Nme3, Pyroxd2, Tln1, Pura, Tspan13, Pak1, Csrp3, Plvap, Nfkb1, Arf5, Gcgr, Ywhah, Anp32b, Snrpb, Gckr, Aars1, Cwc15, Slc17a2, Clip2, Rpl23a,
Akt1s1, Armc10, Olfml3, Ces1e, Cdk5, Ramp1, Smpdl3a, Nubpl, Atoh8, Fbxo5, Cdk7, Ppt2, Zfp639, Uap1l1, Copa, Hnrnpa1, Abcb1a, Nat8f5, Txnrd1, GM7935, Fbxl12, Jup, Pdf, CRXOS, Glrx3,
Dop1b, Dcp2, Akr1c19, Ddc, Tbrg4, Smad7, Bbs5, Gin1, Cpsf6, Cd55, Tomm70, Ddx39b, Prmt9, Brix1, Gpsm3, Nr1d1, Smim11, Nab1, Kansl2, Selenop, Ptp4a3, Rnf8, Ttc3, Abhd6, Slc6a12,
Zbtb1, Rexo1, Mal2, Pemt, Bloc1s2, Iftap, Ccl24, Siral1, Tnn, Il1r2, Flad1, Tfpi, Smc2, Col6a1, Esm1, Ube3c, Fbxo8, Tcf20, Parp16, Cherp, Mtmr7, Shf, Susd2, Ublcp1, Mki67
